Organism: Homo sapiens
Source: Enrichr library Proteomics Drug Atlas 2023
Set type: proteins whose abundance changes after treatment with a compound
Resource: https://www.nature.com/articles/s41587-022-01539-0

Up-regulated or higher (144):
ACIN1, ACSL6, ADGRF1, ADGRL1, AIF1L, AKTIP, ALDH1A3, ALKBH5, AMPD1, ANAPC11, ATG2B, ATP5F1D, ATP5F1E, CAPN15, CCDC28A, CDK18, CFL1, CLUH, CNBP, CNKSR1, COMMD3, COMTD1, COPS7B, CRELD1, CRELD2,
CRIP2, CRIPT, DEAF1, DLEC1, DNAH5, DNAJB5, DNAJC25, DYNLL2, EEF1A1, EI24, EIF3J, ELF2, ENSA, EPS8L1, ESRRA, EXT1, F2RL1, F3, F5, FABP5, FBXO42, FEM1A, FHL2, FUS, H3-3A,
H3C1, HAUS8, HINT3, HNRNPA1, HNRNPH2, HNRNPU, HOXB7, JMJD4, JUND, KGD4, KIZ, LIMCH1, LOC400499, LRRC45, METTL25, MFSD6, MIF4GD, MIPOL1, MMADHC, MPC2, MT1E, MTHFD2, MYH9, MYL3, NEDD8,
NFIL3, NHSL1, NIPA2, NOLC1, OSMR, PABPC1, PAQR4, PGAM1, PIP5K1A, PPP1R35, PPTC7, PRR5, PRRX2, PRUNE2, RABIF, RANBP17, RASSF7, RBMXL2, RIC1, RIOK3, RNF7, RNH1, RPL14, RPL19, RPL24,
RPL26L1, RPL27A, RPL28, RPL35, RPL36A, RPL37, RPS16, RPS17, RPS18, RPS27A, RPS6, RPS8, SAMD12, SERF2, SF3A3, SH3RF2, SNX19, SP2, SPATA33, SPG11, ST13, STEAP1, SUCLG2, TASP1, TBC1D30,
TBC1D31, TMBIM6, TMC6, TMEM39A, TMEM9, TNFAIP1, TNFRSF10B, TTC39C, TUBA1C, TXNL4B, UBE2J1, UQCRFS1, VWDE, YBX3, YWHAQ, ZFAND2B, ZNF408, ZNF512B, ZNF692

Down-regulated or lower (146):
- ABCA7 (ATP binding cassette subfamily A member 7)
- ABHD3 (abhydrolase domain containing 3, phospholipase)
- ACSF2 (acyl-CoA synthetase family member 2)
- ACSM3 (acyl-CoA synthetase medium chain family member 3)
- ADAM19 (ADAM metallopeptidase domain 19)
- ADAM22 (ADAM metallopeptidase domain 22)
- ADARB1 (adenosine deaminase RNA specific B1)
- AGAP2 (ArfGAP with GTPase domain, ankyrin repeat and PH domain 2)
- ANKRD16 (ankyrin repeat domain 16)
- AREL1 (apoptosis resistant E3 ubiquitin protein ligase 1)
- ARL13B (ARF like GTPase 13B)
- AZGP1 (alpha-2-glycoprotein 1, zinc-binding)
- BEND7 (BEN domain containing 7)
- BSPRY (B-box and SPRY domain containing)
- BTBD3 (BTB domain containing 3)
- CD99 (CD99 molecule (Xg blood group))
- CHKB (choline kinase beta)
- CINP (cyclin dependent kinase 2 interacting protein)
- CNTRL (centriolin)
- CNTROB (centrobin, centriole duplication and spindle assembly protein)
- COA6 (cytochrome c oxidase assembly factor 6)
- COQ2 (coenzyme Q2, polyprenyltransferase)
- CUTA (cutA divalent cation tolerance homolog)
- DDTL (D-dopachrome tautomerase like)
- DHRS1 (dehydrogenase/reductase 1)
- DNAH14 (dynein axonemal heavy chain 14)
- DOLK (dolichol kinase)
- DSCAML1 (DS cell adhesion molecule like 1)
- DST (dystonin)
- DTNB (dystrobrevin beta)
- ECM1 (extracellular matrix protein 1)
- ESCO1 (establishment of sister chromatid cohesion N-acetyltransferase 1)
- EXPH5 (exophilin 5)
- FAM171A2 (family with sequence similarity 171 member A2)
- FAM234B (family with sequence similarity 234 member B)
- FGB (fibrinogen beta chain)
- FN1 (fibronectin 1)
- FSIP2 (fibrous sheath interacting protein 2)
- GID4 (GID complex subunit 4 homolog)
- GLRX (glutaredoxin)
- GPATCH11 (G-patch domain containing 11)
- GPATCH2L (G-patch domain containing 2 like)
- GSDME (gasdermin E)
- HPCAL4 (hippocalcin like 4)
- HSCB (HscB mitochondrial iron-sulfur cluster cochaperone)
- HYKK (hydroxylysine kinase)
- ICAM1 (intercellular adhesion molecule 1)
- ICAM5 (intercellular adhesion molecule 5)
- IFIT1 (interferon induced protein with tetratricopeptide repeats 1)
- IFT140 (intraflagellar transport 140)
- IRAK1 (interleukin 1 receptor associated kinase 1)
- KDM5D (lysine demethylase 5D)
- KLHL42 (kelch like family member 42)
- LARGE2 (LARGE xylosyl- and glucuronyltransferase 2)
- LIPH (lipase H)
- LMOD1 (leiomodin 1)
- LPCAT3 (lysophosphatidylcholine acyltransferase 3)
- LRP6 (LDL receptor related protein 6)
- LYSMD1 (LysM domain containing 1)
- MAFK (MAF bZIP transcription factor K)
- MAP3K20 (mitogen-activated protein kinase kinase kinase 20)
- MAP3K5 (mitogen-activated protein kinase kinase kinase 5)
- MCOLN1 (mucolipin TRP cation channel 1)
- MED12L (mediator complex subunit 12L)
- MKNK1 (MAPK interacting serine/threonine kinase 1)
- MPZL2 (myelin protein zero like 2)
- MRFAP1 (Morf4 family associated protein 1)
- MSRB2 (methionine sulfoxide reductase B2)
- MXRA7 (matrix remodeling associated 7)
- MYCBP (MYC binding protein)
- MYPOP (Myb related transcription factor, partner of profilin)
- MYT1 (myelin transcription factor 1)
- NCKAP1L (NCK associated protein 1 like)
- NEMP1 (nuclear envelope integral membrane protein 1)
- NFIB (nuclear factor I B)
- NIN (ninein)
- NIT1 (nitrilase 1)
- NKAPD1 (NKAP domain containing 1)
- NME6 (NME/NM23 nucleoside diphosphate kinase 6)
- NUCB2 (nucleobindin 2)
- OASL (2'-5'-oligoadenylate synthetase like)
- OSTM1 (osteoclastogenesis associated transmembrane protein 1)
- PCDH1 (protocadherin 1)
- PET117 (PET117 cytochrome c oxidase chaperone)
- PIK3CD (phosphatidylinositol-4,5-bisphosphate 3-kinase catalytic subunit delta)
- PIP (prolactin induced protein)
- PKHD1L1 (PKHD1 like 1)
- PLEKHA3 (pleckstrin homology domain containing A3)
- PLEKHF1 (pleckstrin homology and FYVE domain containing 1)
- PMS1 (PMS1 homolog 1, mismatch repair system component)
- PPP1R3D (protein phosphatase 1 regulatory subunit 3D)
- RAB27A (RAB27A, member RAS oncogene family)
- RABEP1 (rabaptin, RAB GTPase binding effector protein 1)
- RAP1B (RAP1B, member of RAS oncogene family)
- RASGRP2 (RAS guanyl releasing protein 2)
- RERE (arginine-glutamic acid dipeptide repeats)
- REST (RE1 silencing transcription factor)
- REV3L (REV3 like, DNA directed polymerase zeta catalytic subunit)
- RGL2 (ral guanine nucleotide dissociation stimulator like 2)
- ROGDI (rogdi atypical leucine zipper)
- RP9 (RP9 pre-mRNA splicing factor)
- RPGRIP1L (RPGRIP1 like)
- RTL8C (retrotransposon Gag like 8C)
- SAMD8 (sterile alpha motif domain containing 8)
- SASH1 (SAM and SH3 domain containing 1)
- SBSN (suprabasin)
- SDCCAG8 (SHH signaling and ciliogenesis regulator SDCCAG8)
- SERINC1 (serine incorporator 1)
- SFR1 (SWI5 dependent homologous recombination repair protein 1)
- SKIL (SKI like proto-oncogene)
- SLC25A30 (solute carrier family 25 member 30)
- SLC45A1 (solute carrier family 45 member 1)
- SNCA (synuclein alpha)
- SNX33 (sorting nexin 33)
- SP4 (Sp4 transcription factor)
- SRR (serine racemase)
- STX2 (syntaxin 2)
- SUGCT (succinyl-CoA:glutarate-CoA transferase)
- SYNE1 (spectrin repeat containing nuclear envelope protein 1)
- SYNE4 (spectrin repeat containing nuclear envelope family member 4)
- TAF1L (TATA-box binding protein associated factor 1 like)
- TEX15 (testis expressed 15, meiosis and synapsis associated)
- TFAP4 (transcription factor AP-4)
- THUMPD2 (THUMP domain 2 tRNA and snRNA guanosine methyltransferase)
- TIPIN (TIMELESS interacting protein)
- TMC4 (transmembrane channel like 4)
- TMEM184B (transmembrane protein 184B)
- TNFRSF21 (TNF receptor superfamily member 21)
- TNS2 (tensin 2)
- TOMM5 (translocase of outer mitochondrial membrane 5)
- TTLL4 (tubulin tyrosine ligase like 4)
- TXNDC11 (thioredoxin domain containing 11)
- TYSND1 (trypsin like peroxisomal matrix peptidase 1)
- USP20 (ubiquitin specific peptidase 20)
- XRCC2 (X-ray repair cross complementing 2)
- ZBTB43 (zinc finger and BTB domain containing 43)
- ZFP36L2 (ZFP36 like 2 zinc finger CCCH-type)
- ZNF142 (zinc finger protein 142)
- ZNF184 (zinc finger protein 184)
- ZNF337 (zinc finger protein 337)
- ZNF552 (zinc finger protein 552)
- ZNF581 (zinc finger protein 581)
- ZNF616 (zinc finger protein 616)
- ZNF691 (zinc finger protein 691)
- ZNRD2 (zinc ribbon domain containing 2)
- ZSCAN29 (zinc finger and SCAN domain containing 29)

Gene list: Glycyrrhizic Acid
